# SIPA1L1

Organism: Homo sapiens
Source: CM4AI KOLF21J CRISPRi Gene Perturbation Atlas, Harmonizome

Up-regulated genes (193):
ABCF3, ABRA, ADRB2, AICDA, ALOX15B, ALOX5AP, APOL3, AQP4, ARF4, ATP5F1C, B3GALT2, BTNL8, C11orf86, C17orf107, C19orf25, C1orf146, C20orf204, C3orf80, C7orf78, CATSPER3, CCDC187, CCNC, CCR9, CD177, CEACAM6,
CELF3, CHRNA2, CHRNB3, CIMAP1B, CLEC19A, CLEC4G, COMMD2, CSPG4, CXCL1, CXCL11, DAZAP2, DAZL, DBH, DIO3, DLL4, DMP1, DNAJA2, DNASE1L2, DPPA3, DUXB, DYNC1H1, EGR3, EIF3E, EIF5B, ELF4,
ELOA, ENPP6, ERAS, ESRRA, FAM25G, FAM3D, FAM53B, FAM90A26, FBXO39, FOXN4, FRG2C, GARIN5B, GAS2L2, GATA1, GATA3, GBA3, GBP4, GIMAP4, GJA10, GOLGA8R, GPR68, GRAMD4, GRP, GUCA1C, HBE1,
HORMAD1, HSPB6, IER5L, IL10RA, IL17RD, IL31RA, ITGAE, KCNA1, KCNK9, KIF5B, KISS1, KLF1, KLF4, KRT3, LBHD1, LCK, LCN1, LGALS7B, LIX1, LMO2, LOC124900192, LRIT3, LY6G6C, LYL1, MAJIN,
MB, MC1R, MCHR1, MMP20, MOS, MR1, MRM1, MS4A4E, MYEOV, MYZAP, NFAM1, NKAPL, NLRC5, NMUR2, NPFF, NRAP, NTSR1, NXPH3, OCSTAMP, OOSP1, OPLAH, OR51M1, OR52A5, OR52N4, OR8S1,
ORC6, ORM2, P2RY2, PAG1, PALD1, PAQR4, PCDHA8, PCDHGA3, PCDHGB5, PDCD1LG2, PDE1B, PDYN, PGLYRP1, PIGZ, PIP, PITX3, PIWIL3, PKD2L1, PLA2G4E, PLGLB2, PPM1G, PRAM1, PRSS50, PTPN20, RANBP10,
RERGL, REXO2, RHAG, RSPO3, S100G, SERPINB3, SH2D5, SKIC8, SLC16A12, SLC22A13, SLC22A8, SLC25A31, SLC33A2, SLITRK1, SLX4, SMIM35, SNAPIN, SPATA31H1, STARD6, SULT2B1, SYT15, TAS2R46, TBX18, TDO2, TEK,
TEX36, TGM6, TMCO2, TMPRSS13, TPPP2, TRIM42, TRPM2, TSHZ1, TSKU, TTLL8, TXNDC8, UPK1B, WFIKKN2, WNT8B, ZC3H12D, ZFAND6, ZNF726, ZNF843
